Organism: Homo sapiens
Source: Harmonizome dataset LINCS L1000 CMAP CRISPR Knockout Consensus Signatures
Set type: gene perturbation
Association: gene-gene associations by differential expression of gene A following perturbation of gene B
Measurement: gene expression by L1000 assay

Increased expression (250):
SPRED2, CXCL14, DNAJA3, RGS5, RET, MEN1, CALML5, CA2, LRP4, SPRY4, APOD, XIC, AQP3, HS2ST1, BCHE, TUBB2B, PXDN, HSPB8, GAL, BMP2, MGLL, SPARCL1, CCND1, MEIS1, KRT14,
EIF2S3, EGR1, EEF1A2, TUBB6, SYBU, EDN3, MTUS1, WASHC4, MCAM, NUDT9, ENPEP, HOPX, ADGRG6, TPD52, ADCY9, EIF5A, LGALS3BP, MATN2, RETREG1, PTCH1, ETV5, MAP7, HSPB1, TNFRSF10B, DSG1,
SCG5, U2AF1, LAMP5, FADS3, IFI6, RFTN1, MSX1, REEP1, S100A7, COL9A3, NOLC1, POSTN, COL15A1, SAMD4A, DMD, IFI27, PTPRZ1, KRT2, DCHS1, SCUBE2, NVL, ARHGEF10, CALCA, PCDH9, GNAS,
MEOX2, L1CAM, KLF6, PKD1P1, LCP1, SCGB2A1, IGSF3, SLC12A2, SORBS3, HSPA9, GAB2, FGFR1, LGALS4, TENT5A, SMC1A, SLIT2, SPINK2, KBTBD11, MT1H, PBX3, TIMM17B, CTSL, TRIM9, ABCA8, ANGPT2,
OAT, MELK, THBS4, PIEZO2, MT1X, RGS16, AHSA1, CASP7, MT1E, OAS3, CGA, MPDZ, TSPAN3, C2CD5, LORICRIN, PDZD2, MX1, PTP4A3, HOMER3, ISG20, KLK5, SWAP70, IRS2, FASTKD5, HSD17B2,
FABP5, RABEP2, VIM, HEATR1, MT1HL1, KANK1, FHL1, ALDH1A3, FBXW7, ECM1, CRYAB, COL4A2, ABCA12, VLDLR, SLC39A14, LAMC1, PLCE1, FMOD, PQBP1, HOXB2, ITPRID2, ADGRG2, BEX1, FBLN2, SERPINB2,
ADAMTS5, HSP90AA1, FABP7, NPIPA1, MCM4, SUPV3L1, USP11, ZNF91, TACC2, SLC75A1, TIMP1, HAL, CLTB, NRCAM, TCTA, KRT1, DHFR, MKNK2, ATP1A2, MAGEA3, ACADVL, SLC2A5, SETBP1, APOB, LAMA4,
CTSV, CALML3, PAPSS2, BTF3, MFAP5, KLF4, ITIH5, PDLIM2, SERPINB5, HELLS, PLLP, KLK10, C3, HTATSF1, COL6A1, FLT3, POLR3G, ZNF706, MYBPC1, HSPA1A, TNS3, TMEM255A, TYRP1, COL6A2, DRAM1,
MT1M, HOXB6, GOLM1, CD320, MYBL2, CD44, E2F2, MFAP4, LRRFIP1, AMDHD2, PCSK5, PFKFB3, VPREB1, MYO1B, MT2A, LMO2, ADCY1, NOL3, QPRT, DSP, DES, SLC43A3, DDX21, PNN, CASP2,
TENM3, MAOA, APOA4, ASPN, IFIT3, TRAF3IP2, CTAG2, TIMM22, RAPGEF5, PRPH, FNBP1, SPINK5, SCGB2A2, HSPA4L, NOP16, IL36G, CAV1, HMOX1, IRAK1, NUTF2, COL3A1, HSPA8, TNNC1, SORBS1, HLA-B

Decreased expression (250):
FIS1, CHIC2, EIF1AY, ZBTB18, KDM5D, RPS4Y1, KRT19, LTF, PTGS2, CD48, CLEC7A, ALOX5, S100A9, LY96, EVI2A, LXN, SAMSN1, FPR1, BHLHE41, RPA3, ACAT2, MNDA, GCA, ENC1, IGSF6,
RGS10, CLEC4A, SRC, SSBP2, ARL4A, CAPZA2, GIMAP6, FYB1, ACP5, CHI3L1, TGM2, CLU, RNASE6, TXNDC9, GIMAP4, GALNT3, CETN2, HBD, TM4SF1, SRGN, CD2, KRT7, GPR183, F5, TMEM106B,
DCK, FCN1, FCER1G, FCER1A, GALNT1, LGALS13, CD52, WTAP, HLA-DQA1, STEAP1, CTSZ, HNMT, AKR7A2, PLBD1, BCL2A1, RASGRP1, TCN1, MARCHF1, LCN2, CDC42, MICAL2, IL2RB, PPP2R3C, DNAJB9, CDC42EP3,
RGCC, GPX1, FKBP1B, CLC, EHF, S100P, APOC1, RARRES1, SEC23A, TMEM14B, UBE2E1, CMTM6, SELL, AQP9, PIR, SELENBP1, FCGR2B, PFDN5, GLIPR1, NCF2, CPVL, MDFIC, FAM171A1, STX8, CCR5,
IGFBP4, TPM4, COPS4, THBS1, TOB1, LBH, SOX9, PFDN4, SLC7A11, S100A8, CSGALNACT1, MARCHF8, ACP3, KCNJ2, S100A2, TOX3, MS4A4A, UBE2D1, PCP4, DCXR, CTSS, PLEKHF2, ZNF185, GTF2H5, PSTPIP2,
CPA3, TACSTD2, IPCEF1, HMGN4, IL7R, DACT1, CD86, BPI, RNASE1, TRIB2, AUTS2, S100A12, FOSL2, SRPK2, SLC14A1, ALG6, GNG11, AHSP, MAD2L1, DDX3Y, RIPOR2, PKM, CEACAM6, GPX2, BNIP3L,
NME5, CXCL13, NPR3, FGR, LSP1, PGD, ARPC5, ASNS, EREG, POLR2G, RBX1, NRGN, PDGFC, AKR1C3, TSPAN6, G3BP2, RIT1, TYROBP, KLRB1, SLC38A6, TNFRSF14, B3GNT2, TM6SF1, SGMS1, CYBB,
ALAS2, NQO1, MAL, HDAC2, PDCD10, HP, MSMO1, EIF2AK2, SIRT3, ORC4, RNF144A, TMCO1, TTC3, MAPK1IP1L, SORT1, TLR1, NMU, C1orf174, LPAR6, LRIF1, TBC1D9, MMP7, IL10RA, C1D, TCEAL1,
RBM7, CD69, CITED2, LDLRAD4, PID1, ADIRF, SLC4A1, COMMD8, LEF1, RSL24D1, SLC25A14, TSC22D1, ITK, IQGAP2, ITGAE, SLC44A4, YPEL5, ICA1, NIPSNAP2, KCTD12, PPP3CB, MAP2K6, COX7A1, APOBEC3G, NDP,
C5AR1, AZI2, OLFM4, ICAM2, BET1, TMEM168, BCL10, SPA17, SERPINB9, PLPPR1, PSPH, PRKACB, ZNF331, IL1RN, CLEC10A, LCK, CD9, FECH, DUOX2, ZFAND1, PLA2G7, MGST3, MS4A6A, CCR2, IGFBP1

Gene list: BMF
Bcl2 modifying factor. The protein encoded by this gene belongs to the BCL2 protein family. BCL2 family members form hetero- or homodimers and act as anti- or pro-apoptotic regulators that are involved in a wide variety of cellular activities. This protein contains a single BCL2 homology domain 3 (BH3), and has been shown to bind BCL2 proteins and function as an apoptotic activator. This protein is found to be sequestered to myosin V motors by its association with dynein light chain 2, which may be important for sensing intracellular damage and triggering apoptosis. Alternatively spliced transcript variants encoding different isoforms have been identified. [provided by RefSeq, Jul 2008] (NCBI Entrez Gene Database, 90427)
Link: https://ncbi.nlm.nih.gov/gene/90427
